Organism: Homo sapiens
Source: Enrichr library Disease Perturbations from GEO
Set type: genes differentially expressed in disease samples or models against controls
Resource: http://www.ncbi.nlm.nih.gov/geo/

Up-regulated or higher (287):
SLC35B2, RALGPS1, MRPL40, ZNF350, TBC1D20, ZNF454, MAGOHB, SNTB1, IFI44L, LRRC57, ZNF841, SUSD1, MT3, EEF1E1, EIF2S1, PDCD6IP, NUP160, ALK, TRAM2, ACAD9, NUBP1, NOAZFP, PCCA, RIPK2, TOR1B,
APOC1, TEX261, CLMP, ACOX3, RSBN1L, LOC400743, OTOF, ZNF75A, SDHD, MPP1, TNFRSF11B, ABCA1, NTNG1, SLC39A10, PTTG3P, VGLL1, TBC1D2, TM2D2, CLIC3, PEPD, YIF1B, GRWD1, SNORA25, PEX13, TFCP2,
KRI1, CAPN2, TNFSF10, SEC62, TDRD7, TUBGCP5, ARID3A, RSF1, ADCK1, LYL1, C17orf67, TMEM127, UQCRQ, ORC2, NIPSNAP1, NOP14, GDPD4, SNAP47, LRRC4C, GORASP1, NTPCR, CENPF, LXN, MIR223, TANGO2,
HYLS1, SPPL3, ALG8, RCAN2, ETFDH, ZNF83, SP1, TMEM86B, ACBD6, RBBP7, PAPSS2, EXOSC2, RB1CC1, DDX20, SNRNP25, SLC1A5, COTL1, LDLRAD4-AS1, TAB2, PDZD8, ITFG2, DISP1, PRPH2, CCL4L1, BIVM,
TUBD1, ALPK1, ROBO3, SNHG11, ASTE1, MAIP1, CD72, SARS2, API5, EPSTI1, ABHD17C, TARS2, RTTN, PREX1, LMO4, MIPEP, ATP8A1, IQCC, GMFB, ZNF513, LAP3, TC2N, FBXO28, FIP1L1, NDC1,
TAF1C, CHST15, DUBR, SEMA4F, MR1, DNAJC1, MGMT, SEMA6A, ZNF707, PCED1A, DORIP1, IGHMBP2, DCP1B, PNPO, MRPL55, DUS2, NOD2, SNORA51, NFXL1, HPS5, CTSS, PRMT9, WSB2, CCDC85B, DUS4L,
STAG1, VPS37C, TMEM14A, ZNF426, TRIM52, NXT2, DCLRE1A, ARV1, BOP1, XAB2, RAD23B, MOK, RAB40B, MTREX, DLG5, IDH3A, UBE2B, SLC45A4, ITIH4, SIN3B, KRTCAP3, TPCN2, DHX33, CADM1, MRPS35,
ARMCX2, CTPS1, PPP1R14B, MYO5A, ERGIC2, ATG101, ECI1, CYB5R4, BSPH1, YPEL4, ZNF7, TRAPPC1, NEU1, MAPK8IP3, SCML1, TRIP6, GXYLT1, IFI44, ITGA9, PIK3CA, SAMD11, CYP2J2, ATL3, ZMYM1, IPO4,
ACAD10, ANKRD54, CUL9, ADIPOQ, EMILIN2, PLEKHG4, DDIT4L, MSTO2P, GMCL1, SAAL1, KCNJ10, WDR55, THAP6, TP53BP1, ABCB6, MAP3K5, KIF15, MED11, SNORA33, NUDT2, MAML3, CD164, ARL14EP, KPNA1, TMEM208,
KCTD8, PIGT, MED20, CCT4, ZBTB9, NAT14, MLST8, NDUFA7, PCSK4, ZC3H3, KATNIP, SNORA3B, TMEM94, CCDC138, CHERP, IFITM3, CGRRF1, ABCC9, MRPL15, SNORD36C, CCDC9B, PMM2, SPDL1, FLJ41941, NOC3L,
PITPNM1, ACKR3, PRKAB1, FAR1, TBC1D4, ADA, IFI27, MOV10, VESTAR, NR4A1, HELZ, SMNDC1, MED19, HS2ST1, BAIAP2L2, OAZ2, ITGB3BP, CASC15, TBC1D13, PDCL, GSKIP, AQP3, CERS6, PGAP1, SLX4,
SNORD15B, CALCOCO2, SESTD1, IVL, IPO11, OASL, ITGA10, ZUP1, ITM2C, ZNF512B, TRAPPC10, ZNF639

Down-regulated or lower (313):
ABCA9, ABITRAM, ABT1, ADAMTS6, ADGRF3, ADGRL2, ADO, AFAP1L1, AGBL4, AGXT, AHCYL2, AIMP2, ALMS1, ALPK2, ANAPC16, ANGEL1, ANKMY2, ANKS1A, ANKS6, ANO6, ANXA6, APOBEC3C, APOLD1, ARID5B, ARK2C,
ATAD2, ATF5, ATP8A2, AXIN2, BECN1, BRD7P3, C1QTNF2, C3orf62, CA6, CACNB3, CAMKK1, CAND2, CBLN3, CCDC121, CCDC187, CDC42EP4, CDH9, CDHR4, CDK11A, CDKN2AIP, CEP55, CFAP47, CFHR1, CFHR4, CHRAC1,
CHST7, CLCF1, CLDN8, CLEC4E, CMKLR1, CNOT9, COL5A1, CTAGE11P, CXCL8, CXCL9, CYP2D6, DEFB106A, DEFB128, DHCR7, DHX35, DNAAF10, DPPA2, E2F1, EDDM3A, EGR1, EHD2, EHD3, EIF3J, ELL2, ELOVL1,
ENTPD5, EPCIP-AS1, EPHX4, FAM216A, FAM25C, FAXC, FBLN7, FBXO15, FFAR1, FHL1, FSCN1, FUNDC1, FUT7, GABRB1, GAS2, GBA1LP, GEMIN8, GLYR1, GOLGA6D, GSS, GTF2H4, HAPLN3, HBEGF, HIC2, HILPDA,
HK2, HLA-DRB1, HMGB3, HNRNPA1L2, HRNR, HTT, IBSP, IFNA21, IGFL3, IL18R1, IL18RAP, INAFM1, IRAG1, IRX2, ITGA7, ITGAM, ITLN2, ITPRID1, KAT7, KBTBD8, KCNA7, KCNH8, KCTD11, KCTD18, KCTD20,
KIAA1958, KIR2DL1, KIR2DS3, KLF17, KLK2, KLRC4, LASP1NB, LCMT1-AS1, LDB2, LGALS9, LINC00294, LINC00908, LINC02913, LIPJ, LIX1L, LMNB1, LMTK2, LNX1, LNX2, LOC100128239, LOC100130453, LOC101928150, LOC101929646, LOC102724552, LOC153577,
LOXHD1, LRCH3, LRIG1, LRRC28, LRRC3, LRRCC1, LSM8, MAD2L2, MANSC4, MAP1LC3C, MATN1, MB21D2, MCPH1, MDFIC, MDGA2, ME1, MEAF6, MIR572, MIR892A, MIRLET7F1, MKRN3, MMP9, MPEG1, MPI, MYBL1,
MYOG, NACC2, NANS, NCALD, NCR3, NDUFA12, NFYA, NFYC-AS1, NME5, NMNAT1, NPHP3, NR0B1, NXF3, OPN1SW, OR2A25, OR2T11, OR51V1, OR6Q1, OSTCP2, OTC, P2RX7, PALS2, PCDHA9, PCDHGA9, PDSS2,
PEX6, PFKFB4, PGM3, PHACTR2, PHF21B, PHPT1, PLA2G10, PLAC8, PLEKHA7, PLGRKT, POLA2, POLE2, POM121L9P, PPTC7, PROCA1, PROK2, PRR20C, PSD2, PSENEN, PSMG3, PTCHD1, PTRH1, PYROXD2, RAB31, RAB3B,
RAI1, RALGAPB, RAP2C-AS1, RC3H2, RDH16, RGL1, RHOBTB3, RIOK2, RNASEH1, RNY5, ROPN1L, RPL29P2, RPL31P11, RRAGD, RRP15, RRS1, RSU1P2, RXRA, S1PR5, SCN2A, SDHAF4, SELENOK, SEMA3A, SEMA4C, SERPINE1,
SKA1, SLC25A10, SLC25A36, SLC25A4, SLC35G3, SLC9B1, SNORA59A, SNORA62, SNORD114-7, SNORD67, SNORD7, SNRPD3, SNX30, SORBS3, SPA17, SPATA6L, SPNS2, SPRR1B, SSX3, STUB1, SULT1C2, SULT6B1, SUMF1, SYNE4, TAS2R10,
TBC1D7, TCEAL2, TEX2, TIMM17B, TMEM109, TMEM150B, TMEM154, TMEM170A, TMEM170B, TMEM192, TMEM45B, TMPRSS4, TRAF3, TRIM49D2, TSHZ2, TUBGCP4, TYROBP, U2SURP, UQCC2, USP45, VASH2, VPS18, VPS9D1-AS1, VSIG1, WASF2,
WNT2, WT1-AS, YWHAB, ZBTB11-AS1, ZFP82, ZMYND8, ZNF329, ZNF343, ZNF616, ZNF696, ZNF805, ZNF823, ZNF827

Gene set: systemic lupus erythematosus DOID-9074 human GSE55447 sample 1074
Study: GSE55447
